Organism: Mus musculus
Source: Enrichr library RummaGEO DrugPerturbations 2025
Set type: genes differentially expressed after treatment with a drug or compound
Resource: https://rummageo.com/

Up-regulated or higher (1660):
Nlrc4, Cul9, Pgpep1, Pten, Pacs1, Dgkz, Micall1, Dstn, Rhoq, Mknk1, Rrp12, Zfand2a, Slc8a2, Otop1, Mroh2a, Cfap43, Abhd2, Slc18a1, Whamm, Chd1, Prpf40b, Peds1, Irx2, Ubqln1, Usp42,
Cebpz, Slc39a6, Copb1, Larp1b, Nbas, Cntd1, Wdr43, Odf2, Socs2, Ryr3, Senp1, Ptger4, Usp10, Fhdc1, Rmp64, Ret, Rin1, Usp48, Ptprn, Opa3, Ipo9, Atf6, Kif3c, Gas2, Dcun1d2,
Mnt, Sf1, Mink1, Stc1, Gpr65, Zc3h4, Tspan5, Angptl2, Ppm1g, Ube2q2, Stxbp5, Kctd13, Cfap157, Bltp3a, Trim2, Wwp1, Twnk, Otud4, Ptpn3, Mtcl1, Ptpn23, Gpsm3, Arhgef39, Pde8b, Ola1,
Zswim1, Tpd52, Slc48a1, Engase, Mdfic, Micu3, Garem1, Septin6, Gnl3, Pi4k2a, Hsph1, Sdcbp2, Zic5, Ptprcap, Nsa2, Mllt3, Atp6v1c1, Exoc3l, Rarg, Dgkd, Sema6d, Aspn, St3gal4, Tbcd, Rassf8,
Rab9, Rgs12, Cbfb, Upf1, Uap1l1, Rasa2, Fcho1, Eef1g, Trnt1, Hacd3, Styk1, Fip1l1, Senp6, Mtmr2, Wee1, Lpin1, Igfbp6, Cul2, Ssu72, Slc5a3, Gpt2, Pank4, Cfap418, Hnrnpul2, Ddb1,
Spry4, Sdad1, Ngf, Clcn4, Sncg, Srfbp1, Fxr2, Tmem151a, Mboat2, Madd, Snx30, Pde4a, Antxr2, Ythdf1, Hsp90b1, Cbll1, Lig4, Spmip8, Usp22, Prnp, Col20a1, Clip3, Ehd1, Eif4g2, Col6a2,
Nup93, Ubp1, Gfod1, Smndc1, Hmox1, Tmem141, Rasa1, Plekho2, Parvb, Myc, Zfpm1, Grb14, Ccdc24, Nhp2, Masp1, Pygm, Cad, Zcchc14, Golga2, Sh3kbp1, Cacng7, Casp7, Klhl2, Mlec, Gpn2,
Wnt7b, Xdh, Sord, Adamts10, Otop2, Psmd8, Klhl21, Nae1, Tmem39a, Dot1l, B3gnt2, Clec1b, Lcorl, Itprip, Sec16a, Deptor, Gtf2ird1, Zmynd19, Sin3a, Sipa1l1, Cyp46a1, Gpr137b, Cebpg, Vma12, Tnfaip1, Mtdh,
KIAA1217, Dazap2, Tmem65, Zc3h18, Dld, Eif3m, Tmem37, Necap1, Esf1, Rnf166, Atg13, Nolc1, Dpep3, Shroom2, B4galt5, Nr2c2, Entr1, Gpr146, Ankrd11, Nt5e, Prpf4, Wdr7, Pum1, Mylk, Pkia,
Prex1, Myef2, Lrfn4, H6pd, Klc3, Mlxipl, Smoc1, Twf1, Zfp335, Aldh1l2, Atp6v1b2, Urb2, Orc2, Ing3, Gli1, Dusp4, Csnk1e, Sbk3, Cyth2, Ifrd1, Gpat4, Pnpla2, Arih1, Ifnlr1, Tent4b,
Rad54l2, Tank, Gdnf, Ldah, Mdn1, Phf13, Il15, Srpk1, Rrn3, Agbl5, Dusp3, Tmem248, Dbr1, Creg1, Gmpr, Ep300, Pabpc1, Clk3, Cubn, Pogz, Emilin2, Cpeb2, Or13j1, Ddx52, Dhx40,
Ptprt, Nyap1, Mylk4, Zbtb18, Mosmo, Bscl2, Jade1, Togaram1, Ublcp1, Srm, Six5, Mthfd2, Xpo6, Cd248, Gak, Rab31, Phf19, Vwf, Gdf6, Arhgap22, Neurl1a, Ca5b, N4bp1, Smad5, Klc2,
Klf9, Pif1, Slc26a1, Tpcn1, Vps37b, Kdm7a, Nav2, Gck, Farsa, Slc20a1, Arl5a, Morf4l1, Fgfr4, Rps6, Tnks2, Zkscan17, Patl1, Igf2r, Lbhd1, Dgkh, Triml2, Pdcd11, Grsf1, Nudcd3, Atg2a,
Cd276, Clcn7, Ccny, Pdcl, Plaa, Nedd4l, Cep57, Adora2a, Zfr, Wipf2, Slc25a28, Trim10, Mospd2, Afg2b, Mllt10, Fst, Slco1c1, N4bp2l1, Gphn, Zan, Elmod2, Arel1, Atp6v1d, Spata2, Oaf,
Sox5, Tgfbr3, Fzd8, Sprtn, Ggnbp2, Arhgef28, Ampd2, Sec31a, Slc12a4, Ralgds, Etf1, Erf, Mapk6, Rbm28, Haao, Tmem184b, Slc6a9, Arl4d, Nip7, Zgpat, Unc13b, Ddx17, Gtpbp10, Tut1, Hsf4, Bcar1,
Tbcel, Man1c1, Ufl1, Pdzd8, Mta2, Mfhas1, Pgf, Wdr70, Scamp2, Ide, Desi1, Rcn3, Inppl1, Dpp9, Sesn2, Prrc1, Tbc1d12, Nop53, Vegfa, Tax1bp1, Api5, Slc29a2, Mepce, Myof, Uri1,
Rrs1, Slc7a11, Rab6a, Med8, Mid1ip1, Fam43a, Glt8d2, Slc12a1, Sel1l, Pdia4, Btbd10, Cyp1a1, Castor2, Ing1, Nol8, Med1, Ddr2, Rab7, Gadd45a, Idh3b, Ctps1, Mrpl16, Txnrd1, Rrp8, Usp6nl,
Stk38l, Secisbp2l, Ythdc1, Ppargc1a, Taf5, Scg5, Strap, Mtor, Apbb3, Ereg, Rasa3, Dock9, Arrb2, Ctsl, Rnf44, Eed, Slc19a2, Hspa9, Dcaf5, Enc1, Prdm15, Sdf2l1, C1qbp, Tet3, Sigmar1,
Ccdc80, Hsp90aa1, Usp24, Col9a3, Ykt6, Lima1, Tmem167, Bpifb4, Clec16a, Perm1, Scyl1, Mtmr3, Icmt, Wdr36, Paxbp1, Gas2l2, Atf7ip2, Rfk, Hspa5, Epas1, Mfsd11, Lonrf3, Pkp1, Nr4a2, Itih2,
Herc2, Gbf1, Qrsl1, Bicdl1, Cln8, Lgals4, Ark2n, Arhgap44, Creb5, Hyou1, Crebbp, Prss48, Nptxr, Arl5b, Atg2b, HBE1, Herpud1, Lonp2, Noc3l, Ipo7, Lonrf1, Kncn, Eif4enif1, Faxdc2, Syvn1,
Ppp3ca, Myadm, Slc2a3, Zfp202, Impdh2, Ttc7b, Gtpbp1, Golga3, Cldnd2, Clba1, Nxnl2, Hhex, Simc1, Mapk8ip3, Ranbp10, Afg2a, Golt1b, Pdia6, Pold4, Samd5, Rasgef1b, Sting1, ZNF25, Tmem181a, Tnfaip2,
Ppm1l, Acsl1, E2f4, Mat2a, Exosc1, Csnk2a2, Klf16, Tomm20, Ap2a1, Nt5dc3, Shkbp1, Nampt, Sh2d3c, Txnl1, Serac1, Noazfp, Crtc3, Cd68, Dvl3, Map3k3, Zbtb2, Fam193a, Fam53a, Coasy, Pdcd4,
Dnajc5, POM121C, Parvg, Serbp1, Trim36, Prkcg, Ndor1, Slc38a1, Sertad2, L3mbtl2, Gclc, Tars1, Dock4, Rbm38, Map3k10, Ptpn21, Ddx24, Mphosph10, Aldob, Xbp1, Proser1, Lyst, Phyhd1, Med17, Rbm19,
Brd4, Wdr5, Hccs, Gramd4, Sun2, Picalm, Fto, Usp36, Fnbp1, Kdm4b, Zfp598, Tent4a, Cpsf1, Mctp2, Amigo2, Agpat5, Kcnk6, Hbp1, Mgp, Trpc1, Avil, Smg1, Arfgap1, Dbn1, Ubn1,
Traf7, Sphk1, Bsdc1, Lhfpl2, Kcnip1, Nmd3, Arcn1, Slc1a4, Prrc2a, Clcn3, Afap1l2, Retn, Stom, Cdv3, Zzz3, Man1a, Slc35b1, Inafm2, Arl5c, Tigar, Npc1, Fnip1, Plk2, Pnn, Dhx34,
Stx3, Senp2, Foxred1, Cry1, Xpot, Runx2, Rbbp6, Kndc1, Anxa10, Creld2, Slit2, Rbm15, Pakap, Phaf1, Celf1, Ppp6r3, Ambra1, Rnf225, Gtpbp4, Cacul1, Zmym6, Vwa5b2, Klhdc10, Gsto1, Tmem68,
Spty2d1, Cs, Psme4, Trmt10c, Slc9a9, Slc14a1, Dab2ip, Scrib, Phex, Eif3f, Tulp3, Fam107b, Slc26a11, Tomm70a, Foxj2, Tmem183a, Gfpt1, Yy1, Pappa2, Itga5, Pum2, Atg16l1, Ly6e, Slc20a2, Chac1,
Map1b, Adgrl1, Diaph1, Usp20, Uso1, Shroom4, Brpf1, Abhd17b, Nfe2l2, Crabp2, Lsm14b, Dhrs9, Tsr1, Camk2g, Ndufaf4, Pcnx3, Plce1, Fam180a, Knop1, Ccbe1, Dimt1, Foxs1, Hps3, Cul3, Shank1,
Rhbdf1, Copb2, Srpra, Calu, Cdh13, Sfpq, Slain2, Anapc1, Tmem158, Fcsk, Zxdc, Cd53, Zhx2, Bpifa2, Angpt2, Gtpbp2, Dennd2b, Tom1l2, Mrgbp, Smurf2, Slc1a3, Mia, Sbf1, Efnb3, Mon1b,
Dcaf10, Son, Tti2, Mcoln3, Yap1, Dpep2, Plekhg5, Ighmbp2, Pgrmc1, Crnkl1, Irf2bp2, Dvl1, Dhx29, B4galnt1, Cdc25b, G3bp2, Tspan9, Abitram, Zfp703, Usp7, Hnrnpdl, Phka2, Klhl22, Myct1, Dab2,
Utp18, Trib1, Carnmt1, Hspa4l, Rab39b, Suds3, Scgb3a1, Arih2, Gpbp1l1, Rnf220, Zmym3, Actl7a, Kirrel1, Slc18a2, Cnbp, Tmem97, Pde9a, Degs1, Kdm6b, Actr1a, Adm, Cspg5, Nf1, Ripor1, Adora2b,
Pdia5, Rnf169, Ubr2, Nfatc2ip, Acvr2b, Lrp12, Pwp2, Samd4b, Srgap3, Lrrc59, Sh3pxd2a, Pax9, Bcat1, Kpna1, Crlf2, Rbm15b, Gemin5, Erich4, Slc7a3, Slc7a1, Slc7a2, ZNF317, Dicer1, Ist1, Sart3, Hoxb3, Thrb,
Irgq, Frmd4a, Serping1, Morc4, Sh3bp2, Snapc1, Muc2, Cfap73, Ovgp1, Mark3, Arfgap3, Cct4, Gcn1, Fkbp10, Tcf7l2, Pdp2, Atxn7l3, Dcun1d4, Rhou, Cog6, Hcfc1, Sos2, Bzw2, Ssh3, Ptpn13,
Nars2, Cluh, Rab22a, Git1, Abcc4, Glg1, Fbxo32, Hs1bp3, Lzts3, Kif5c, Rbm14, Brd2, Fbxo31, Chka, Psmb8, Arl4a, Itpr2, Oxsr1, Galc, Tcf12, Lrrc47, Hp1bp3, Taf5l, Syn1, Snx11,
Derl1, Znfx1, Tceal9, Fnbp4, Taf2, Ddx31, Reps1, Sephs2, Ctsc, Acap2, Agap3, Abcf2, Pxn, Emx1, Slc38a2, Hdac11, Fnip2, Fbxo4, Edc4, Ankrd10, Susd2, Arhgef10l, Klrg2, Ylpm1, Galr2,
Pttg1, Slc16a11, Ccdc178, Clptm1l, Cldn7, Txnrd3, Usp39, Slc39a11, Baz1b, Gpn1, Taf4b, Trrap, Aqp1, Foxp3, Nfe2l1, Nrf1, Ndufa8, Smarcc1, Lyar, Aoc2, Aldh18a1, Coq10b, Tbc1d20, B4galt2, Il11ra1, Adcy7,
Atp6v0b, Map4, Znrf3, Col11a2, Npepps, Slc7a6os, Ciapin1, Asxl1, Vamp5, Aldh2, Akirin1, Ptprm, Aim2, Sbno1, Pdha1, Ehmt1, Chst1, Sdc3, Clcn5, Poldip3, Phactr4, Wdr62, Agfg2, Chd4, Soat2,
Polr1a, Slc7a6, Prph, Eef2, Ddi2, Cpne7, Wdr75, Srrm1, Rpl12, Shc4, Psat1, Nploc4, Rragc, Pprc1, Ep400, Ltv1, Ctbp2, Pcnx1, Fmn1, Nol10, Osbp, Coprs, Rmc1, Cpsf2, Smad4,
Rpl7a, Tbc1d2b, Zfp622, Bcl2l2, Plcxd2, Dusp11, Irx3, Esd, Fam110c, Trmt6, Utp4, Vamp1, Fosl1, Brd1, Adpgk, Mark4, Col7a1, Sf3b3, Stbd1, Medag, Wdr13, Emp2, Maged2, Nol9, Tbx15,
Golph3, Kank1, Polr1b, Qtrt2, Nop2, Utp14a, Hapln3, Phospho2, Rpusd3, Hdlbp, Ints11, Psmd14, Slc25a33, Mtfr1l, Alg3, Akr1b1, C1ql2, Sec14l1, Adamts14, Zbtb47, Gdf15, Thsd4, Pabpc4, Nkain1, Slc27a6,
Tmed5, Mmp13, Myo7b, Atad1, Efcab5, Hexa, Gpsm2, Gprin3, Foxk2, Psd, Wars1, Sfmbt2, Eif3g, Mfsd2a, Ints6, Kctd3, Tprg1, Mterf3, Dhx33, Zfp341, Brd3, Mroh1, Trib3, Ddt, Arfgef2,
Anxa13, Pias2, Anks1, Gprin2, Gtf3c1, Rngtt, Stip1, Mex3b, Zbtb10, Rgmb, Xrn2, Zfp36l2, Tbc1d31, Btaf1, Ppp4r3a, Itprid2, Npm1, Abcb1b, Six4, Fastkd1, Bloc1s6, Rdh13, Gga2, D630045J12Rik, Gfm1,
Surf4, Golga4, Numa1, Csgalnact2, Ccne1, Plaur, Grin3a, Rmnd5a, Ahr, Naa25, Zfp518a, Arf1, Tom1l1, Trib2, Acot13, Taf3, Efcab8, Eif2ak1, Irx5, Ice1, Dlgap1, Pdzd4, Tspyl2, Unc13d, Ttc17,
ZNF236, Prdm10, Eif4g1, St8sia6, Ccl25, Atxn10, Itgb7, Dcaf6, Garin4, St6galnac4, Golga5, Eef1a1, Slc38a7, Grpel2, Fosl2, Cacna2d1, Aars1, Vps37a, Ctdp1, Tmem132b, Slc17a9, Mrs2, Plcg1, Spred1, Ecpas,
Cdc42ep3, Zbtb12, Rnf128, Setx, Chuk, Phf21a, Mtmr7, Kmt2b, Nnmt, Rbbp7, Yrdc, Ccnd2, Chrna2, Notch3, Kif26b, Uhrf2, Rusc2, Cth, Dlg1, Chd5, Eif2s2, Slc16a13, Mapk10, Npy1r, Rhobtb3,
Dhx8, Hagh, Nlk, Cert1, Tec, Padi2, Zfand5, Nob1, Atg4a, Rnf123, Slc31a2, 4833439L19Rik, Zfpl1, Dnaja2, Igbp1, Cmip, Hoxa10, Mex3c, Gtf2e1, Abl2, Sec24a, Cyp17a1, Atxn2l, Ahnak2, Ston2,
Scaf4, Otud1, Dhdds, Senp5, Mmp10, Abhd12, Mtss2, Ca14, Ptk2b, Nucleolin, Smarca5, Helz2, Limk1, Sec23ip, Gorasp2, Prepl, Chd2, Clec11a, Usp19, Acvr1b, Sir2l1, Psme3, Eef1e1, Cd300lb, Psmd7,
Dlg3, Plin4, C2cd2l, Nrn1, Cdca7l, Fzd4, Npc1l1, Selenos, Elmo2, Sec13, Lpin2, Txndc11, Rcc1, Socs7, Niban2, Gpkow, Urb1, Cdh17, Tnfsf11, Dido1, Mtrex, Lynx1, Rnf145, Lactb, Fetub,
Fam117a, Epn1, Lat2, Ppp2r2d, Stam, Dnajb6, Nsun2, Cct7, Trak1, Ciart, Bmp2k, Mtss1, Pla2g15, Rpl13, Gla, Abce1, Sra1, Mybbp1a, Large1, Pnpla6, Ehd4, Ldlrap1, Ddx21, Pptc7, Orai1,
Thap12, Ccdc9b, Pik3r3, Eif3a, Masp2, Srcap, Hectd1, Serpinb2, Oser1, Star, Ralgapb, Col4a5, Sntb2, Nat10, Rccd1, Rabl6, Nrbf2, Rraga, Nup214, Edc3, Ppm1j, Aen, Dbp, Ulk3, Atp2a2,
Cpne9, Dhx38, Rgp1, Nadk, Kansl2, Cd274, Kdm5c, Slfnl1, Atp6ap1, Phf1, Rab3a, Mak16, Txlna, Nhsl3, Rbpms2, Maff, Fbxo11, Eif3e, Dnaja3, Ppfia1, Tmem184a, Btbd3, Mapkap1, Gabrr2, Aqr,
Tacc2, Cyp27b1, Heatr1, Tgif1, Rbp4, Ago1, Gtf3c4, Fbxl16, Cmtr2, Laptm4b, Lpxn, Sphk2, Hsf1, Mettl27, Foxj3, Qars1, Nars1, Ss18l1, Rpl24, Sgk1, Cdip1, Rps6kl1, Ddx27, Ppm1a, Hira,
Csrnp2, Trappc14, Miox, Asxl2, Acaca, Rfwd3, Adgra2, Dqx1, Polg, Epb41, Rrp1b, Cox18, Mib2, Dnajc1, Hexim1, Fbxw11, Fam135a, Larp4b, Bcl7a, Iars1, Mxi1, Clip2, Snx5, Hmgxb3, Snrnp48,
Ankrd13b, Klf11, Eif5, Arap3, Gna13, Pcgf6, Eif4b, Celsr3, Cct5, Aig1, Dync2h1, Stc2, Polr3e, Zfp653, Pag1, Fkbp9, Dnah6, Rnf150, Ncbp1, Vcp, Rasgef1a, ZNF221, Sav1, Tbc1d13, Fgf6,
Ccdc86, Ercc6, Ergic2, Asb11, Thbs2, Spred2, Tollip, Baz1a, Serpinh1, Serp1, Rundc3b, Mga, Ccr7, Ndel1, Zbtb40, Spp1, Frat2, Arhgap21, Fhip2a, Taf1d, Rae1, Adgrg2, Tdrd7, P4ha2, Larp1,
Ric1, Zfp287, E2f3, Smu1, Cdr2, Gtf2f2, Hdgfl2, Gbx1, Prpf4b, Maml1, Ptgs2, Dph2, Smg7, Txndc2, Pcf11, Duox2, Bysl, Khsrp, Flrt3, Orc4, Ets2, Dnajb9, Rcan3, Smox, Gskip,
Nxf3, Plk3, Best1, Arhgef17, Rhod, Rnf111, Bhlhe41, Dyrk1a, Zfp36l1, Parp12, Angptl6, Dennd3, Timm10, Phf8, Zfyve26, Nap1l1, Pnrc1, Kcmf1, Impact, Dnaja1, Ncoa3, Tdrp, Ggta1, Snx9, Hmga2,
Zbtb43, Arhgap6, Pla2g4a, Chrnd, Fam91a1, Slc25a5, Rnmt, Tgfb2, Psmd11, Plpbp, Ints13, Myo19, Rab20, Dagla, Pcid2, Meis2, Zfp365, Wfs1, Syf2, Kmt5b, Dusp16, Spopl, Tlcd2, Mrpl43, Cap1,
Nup98, Psmd2, Inhba, Kpna6, Il12rb1, Prr18, Il1rn, Tcim, Catsperh, Cacna1h, Stk4, Atp6v0a2, Kdm2a, Rad23b, Tlk1, Rab5a, Gabbr2, Plekhg6, Mafg, Rangap1, Eid1, P2rx4, Wdr82, Fasn, Aarsd1,
Trmt1, Eomes, Arf6, Dbf4, Unc93b1, Cep104, Cblb, Tmem200a, Tnfrsf11b, Tmem86b, Pno1, Dnm2, Tecpr1, Trim44, Fmnl1, Slc30a4, Septin5, Dnajc2, Tfe3, Tjp2, Mia2, Rcc2, Rpl4, Msantd2, Mtm1,
Cdr2l, Arl14ep, Dhx30, Surf6, Glce, Hspa4, Cycs, Rgl1, St13, Dgke, Nup153, Jade3, Ywhag, Smtn, G3bp1, Zdhhc8, Ptrh1, Mpv17l, Gid4, Ern1, Pgam5, Uba1, Rnf19b, Ppig, Bmi1,
Atp6ap2, Pls1, Sema3f, Acvr2a, Sec61a2, Sgsh, Zranb1, Catsperg2, Scaf11, Kpnb1, Maged1, Kti12, Cdk5rap3, Litafd, Map1a, Dnajc21, Plekha3, Got1, Ugcg, Hk2, Ddit3, Plekhg4, Tmem150c, Acan, Camsap1,
Avl9, Lrrn4cl, Vac14, Ankrd31, Strc, Ddx23, Mdk, Dnajc13, Hnrnpc, Cmtm3, Rere, Cplx1, Mettl16, Brwd1, Zbtb35, Gatad2a, Nol6, Nck1, Pip5k1b, Kmt5a, Dcaf1, Tmc6, Ap1g1, Srprb, Ccn5,
Spindoc, Setd1a, Itpr1, Ttc9c, Slc5a6, Dusp7, Rap1gds1, Sestd1, Pitpnm3, Rap1gap, Abhd17c, Cyb5b, Kat8, Tjp3, Steap3, Cmtm4, Rab11fip5, Sptb, Gspt1, Cd9, As3mt, Trappc10, Wac, Cse1l, Tanc1,
Flcn, Tectb, Arl8b, Slc22a23, Abcc1, Herpud2, Tes, Utp15, Jmy, Pak1ip1, Cog2, Phf12, Sos1, Zpr1, Slc25a25, Gtf2h1, R3hdm1, Ikzf4, Cacybp, Ptk2, Lyn, Chsy1, Ngef, Plscr4, Calr,
Paxip1, Rab7b, Tigit, Ik, Lpar2, Kif21a, Tlk2, Zfp106, Cdc42se2, Cd14, Cnksr3, Map2k1, Pdxk, Mctp1, Atxn2, Hmga1, Snrnp200, Mast3, Slc11a2, Cel, Arap1, Zfp740, Pdxdc1, Il34, Larp4,
Ildr1, Axin1, Cars1, Hhipl1, Rexo4

Down-regulated or lower (379):
Ablim1, Acad10, Acadl, Acadvl, Acat1, Ackr3, Acsbg1, Acss2, Adamtsl4, Adgre5, Adgrg1, Adhfe1, Adk, Adss1, Aebp1, Aldh5a1, Angel2, Ankrd1, Ankrd35, Ankrd44, Ano1, Anxa1, Anxa2, Anxa5, Arpc1a,
Arpc5, Aspa, Atp5pb, Atp6v1c2, Atp8a1, Atpsckmt, AU040320, B4galt1, B4gat1, Bbs12, Bbs9, Bcam, Bin3, Bmp1, Bmp4, Bmp5, Bphl, Bsg, Btd, Ca13, Cacna1g, Cant1, Capn2, Casd1, Casp2,
Casz1, Ccdc167, Ccl20, Ccn1, Ccn2, Ccpg1, Cd109, Cd47, Cd81, Cdc42ep2, Cdc6, Cdh2, Celf5, Cenpp, Cep15, Cfap46, Cgn, Chmp7, Chn2, Chst15, Ciao3, Cirbp, Clu, Clybl, Cma1,
Cnih1, Cnnm4, Cobl, Col1a2, Col5a1, Copa, Cops5, Coro6, Cp, Crip1, Cryl1, Csf1, Csrp2, Ctnna1, Cttn, Cx3cl1, Cxcl16, Cyb561, Cyp27a1, Cyp51, Dctn1, Ddah1, Dhrs3, Diaph3, Dnajc9,
Dnpep, Dpy19l1, Dync2li1, Dysf, Ebpl, Ecd, Ece1, Echdc1, Echs1, Ecm1, Edn1, Eef1akmt2, Efemp1, Efnb2, Egr1, Egr2, Endod1, Epb41l1, Epb41l4b, Ephx2, Esyt1, Etfdh, Etfrf1, Fam234b, Fanci,
Farp1, Fat2, Fbln2, Fen1, Fgf2, Fggy, Flna, Fos, Fosb, Fstl1, Fxyd1, Fzr1, Gata6, Gatb, Gatd3a, Ggh, Gjb4, Gls2, Glt8d1, Gltp, Glud1, Gm2a, Golm1, Gpr39, Gpx8,
Gramd2a, H1f0, H3-3A, H3-3B, H6pd, Hacl1, Hadh, Hadhb, Hat1, Herc6, Hexb, Hfe, Hip1r, Hpse, Idh1, Ifngr2, Ift27, Ift57, Ift81, Iftap, Ikbke, Il10rb, Ints9, Iqce, Itgb5,
Itm2b, Itpkb, Kank2, Katnal2, Kcnn3, Kctd10, Kctd17, Klhl36, Lage3, Lamb1, Leprot, Lgals9, Lgmn, Lman2l, Lrp1, Lrp5, Lrrc49, Lrrc61, Lss, Lta4h, Man2b2, Map6, Mapt, Marchf2, Mccc2,
Me2, Melk, Metap2, Mgst1, Micu2, Mip, Mlph, Mr1, Mrpl24, Msh2, Msln, Mterf4, Mturn, Myl10, Myo18a, Myzap, Naaa, Ncstn, Nek4, Nek8, Nes, Nfkbie, Ngly1, Niban1, Nicn1,
Nipsnap1, Nipsnap2, Nit1, Nme7, Nnt, Nphp1, Npnt, Npr2, Npy4r, Nras, Ntn4, Oaz2, Orai2, P4ha3, Paqr8, Pask, Pbk, Pccb, Pclaf, Pcna, Pdk1, Pdlim2, Pea15a, Peli2, Pgap6,
Pir, Pkp2, Plaat3, Plcd1, Plek2, Plekha6, Plxnb2, Podnl1, Pofut1, Pomk, Ppic, Ppp1r21, Ppp1r7, Ppp2r2b, Ppp2r5a, Ppp3cc, Prelid3a, Prim1, Psmc6, Ptges, Ptprf, Ptprk, Pwwp3a, Qsox1, R3hcc1,
Rab27a, Rab3d, Rab3ip, Radil, Rap1gap2, Rbm3, Rcbtb1, Rdh10, Rhbdd2, Rhoa, Rnf181, Rrm2, Rsph9, Rsu1, S100a1, S100a13, S100a4, Scel, Scrn1, Selenof, Serpina12, Sesn1, Sh3bp5, Sh3gl3, Shc1,
Ski, Slc39a14, Slc43a3, Slc44a1, Rft1, Smad6, Smad7, Smarcal1, Smarcc2, Smoc2, Snap47, Snapin, Sorbs2, Spata13, Spdya, Sptan1, Sptssb, Add1, Sri, St3gal5, Stau2, Stk25, Stk38, Stoml1, Stx6,
Sucla2, Sugt1, Svbp, Synpo, Syt17, Tcf19, Tctn2, Tdrkh, Tfrc, Tgfb3, Tgm2, Thoc7, Timeless, Timp2, Tipin, Tln2, Tm4sf1, Tmco1, Tmem59, Tmem9b, Tnnt2, Tonsl, Trafd1, Tsc22d1, Tshz2,
Tspan14, Tspan15, Tspan3, Tspan8, Ttc8, Tubgcp2, Tusc3, Ube2e2, Unc5b, Vamp4, Vcam1, VENTX, Vps26a, Vps35l, Vps45, Vwa8, Wdpcp, Wdr19, Wdr35, Wls, Xaf1, Ywhab, Zc3h12a, Zc4h2, Zdhhc15,
Zfand1, Zfp207, Zmynd15, ZNF395

Gene set: GSE146072 0 V 1 CISPLATIN MOUSE
Study: GSE146072
